Set: E2F3
Species: Homo sapiens
Database: Harmonizome dataset CM4AI KOLF21J CRISPRi Gene Perturbation Atlas
Description: E2F transcription factor 3. This gene encodes a member of a small family of transcription factors that function through binding of DP interaction partner proteins. The encoded protein recognizes a specific sequence motif in DNA and interacts directly with the retinoblastoma protein (pRB) to regulate the expression of genes involved in the cell cycle. Altered copy number and activity of this gene have been observed in a number of human cancers. There are pseudogenes for this gene on chromosomes 2 and 17. Alternative splicing results in multiple transcript variants. [provided by RefSeq, Mar 2013] (NCBI Entrez Gene Database, 1871)
Set type: gene perturbation
Association: gene-gene perturbation associations by differential expression of gene A following perturbation of gene B
Measurement: gene expression by RNA-seq

Increased expression (233):
ADGRD1 QRFP PCDHGB1 CYP2C19 KCNRG NPIPA7 C5AR2 UMOD TMEM176A AKR1B15 SHISA8 SKOR2 OPRK1 MZB1 PTPRH CLIC2 SLC17A7 SLC25A41 CYP2C18 ZMYND12 CRYBA1 MAGIX TAS2R19 MISP SPINK13
ABCG5 LRRN4CL GNAT3 DRP2 LGSN ACE2 SPAG6 PTGS1 FOXC1 ZC2HC1B MNX1 CLEC2A MS4A12 NRGN NLRP4 GGN HOXB9 CYP4B1 TSPAN8 ZNF441 C2orf78 DOK2 RNF39 SLC22A9 KIAA1755
PMCH ANPEP ADAMTSL5 PCDHB4 ESR1 SCRT2 TREX2 MSX1 CATSPERD CBLN3 ZNF491 SLC5A2 FGF21 NTRK2 DPF3 HHEX TNFRSF17 TRIM60 PRB2 TUBA3D PRR18 MBLAC1 RAPSN PTGFR PCDHGC3
RFPL2 OLAH GDF9 PNPLA1 CA1 STARD6 ADIG PGLYRP1 PAX7 SLC12A3 MYBPC3 RASSF10 MYOT OR2B6 CCDC17 IL17REL LY6L CTXN2 SAMD5 EZHIP FBXO47 DNAAF6 PPP1R14C ISL1 AGXT2
C22orf42 TOMT ALDH3B1 CLEC4F SERINC4 HPD CAMK2A PNMA8B AICDA RBM24 NLRP14 HLA-DQB2 LRRC24 COXFA4L2 CLEC18B PHGR1 OR9H1 LY6S LOC124902436 SMIM45 C20orf204 IDI2 CTSF CTSS GPR62
TRIM75 SCNN1B OTOF HSPA1L PRSS55 ECM1 SUN3 CARD9 DDX4 AMER3 PXT1 SPI1 MLC1 APOL6 LCP1 RD3 STX11 ATP6V0D2 C4BPA SLC35G5 IL33 GPR50 KPNA7 KCNK7 LTB4R2
EXTL1 POF1B MCHR2 PIH1D2 BTNL8 GBP3 GPR35 PCDHGB2 HSF5 GNG8 PLA2G4D KRT17 MBOAT4 TMPRSS6 CNTD1 TAF11 HSPB2 ZNF821 HRAS ZFP42 ADIPOR1 MEDAG GMNC GSTT2B TMEM176B
KDM6B NDUFA8 CD80 PABPC4L ABHD10 EIF1 ARPIN DNAJC30 CYB5B PARP1 N4BP2 LAMTOR1 ITGAL ZSCAN10 RIMS4 MUCL3 ST7 H2BC4 FANCD2 SPRED3 HNRNPR MVB12A CASP6 NPLOC4 RALGDS
COL1A2 ECHDC1 MITD1 PEX6 HSPA12A PTPA KIF3A AIFM2 EEF2K KRABD3 EEF1A1 GPLD1 SYT15B ZNF25 PON2 GOLGA6L10 CHGB RASGRF1 TMCO6 HYPK KIAA1614 MT1H GALR1 HAVCR2 NOP9
CKMT2 GRHL3 RSAD1 MARS2 NRTN MYL6 UCKL1 BEND6

Decreased expression (130):
SCART1, MAP2K5, KLHL21, PLEKHG4, PPEF1, HTR1A, SNURF, ZNF385C, PLEKHN1, ZNF688, CDH22, CACNA1F, DENND2D, GSTM2, SRGAP2, IRF9, ZFAND6, ABCA13, DNAJC5G, CACNA1I, ADH1A, PSORS1C1, MYCT1, ITIH6, PHYHIPL,
GPR183, LHX6, CA11, WAS, TRIM72, CD36, TAL2, IL2RA, BMP8B, KRTAP5-11, PAX5, CHRNA6, OVOL1, TP63, RIBC1, GATA4, RAG2, GGTA1, GPRASP3, MPIG6B, OXT, CLDN9, IZUMO3, LCNL1, TMEM229A,
AIFM3, RNASE4, CD1D, CA3, ZEB1, TGFB2, TFR2, TBXAS1, RAP1A, DCP2, CD164L2, SERTAD4, MTRF1, SPDYE10, ABCB5, HSD17B1, HLA-DQB1, FRMPD1, RHBDL1, CD200R1L, TTC6, PAK4, ZNF671, ATP5F1C, MAPKAPK2,
WIZ, PDSS2, MYOF, TNS1, TEX264, ZNF232, PSD, EEF2KMT, GRIA1, WDR26, RNF217, SIMC1, MAPK9, RAB11FIP5, FAT2, SPATA18, PEX12, PLEKHA2, TRAF1, NPDC1, PKD2, PNPLA3, BRD8, EPC1, LIN7C,
C2orf69, FAM110C, NDRG3, ATRN, PTPRN, UNC80, SOX10, DIABLO, UPK2, DEF6, BTBD18, ZDHHC11B, IFI35, B4GALT5, ZNF350, APAF1, ZNF653, TECTA, APOLD1, XG, MAT2A, FAM168B, RIC3, FHOD3, ARSA,
KIF22, SPPL3, LTBP4, RNF25, MSRB3
